Temuterkib_SNU-1
Homo sapiens, Harmonizome dataset Tahoe Therapeutics Tahoe 100M Perturbation Atlas

Temuterkib perturbation in SNU-1 cell line (Tahoe Therapeutics)

Set type: drug perturbation
Association: gene-drug perturbation associations by differential expression of gene following drug perturbation
Measurement: gene expression by RNA-seq

Increased expression (100):
- PDE4D (phosphodiesterase 4D)
- PDE4B (phosphodiesterase 4B)
- SOX6 (SRY-box transcription factor 6)
- GLI3 (GLI family zinc finger 3)
- FOXP1 (forkhead box P1)
- HDAC9 (histone deacetylase 9)
- GSE1 (Gse1 coiled-coil protein)
- RRM2 (ribonucleotide reductase regulatory subunit M2)
- ANXA1 (annexin A1)
- MYO5C (myosin VC)
- NAV2 (neuron navigator 2)
- HNRNPA2B1 (heterogeneous nuclear ribonucleoprotein A2/B1)
- SYNE2 (spectrin repeat containing nuclear envelope protein 2)
- MKI67 (marker of proliferation Ki-67)
- RBMS3 (RNA binding motif single stranded interacting protein 3)
- FER1L6 (fer-1 like family member 6)
- VCL (vinculin)
- HSPA8 (heat shock protein family A (Hsp70) member 8)
- PRKDC (protein kinase, DNA-activated, catalytic subunit)
- PDGFC (platelet derived growth factor C)
- MACROD2 (mono-ADP ribosylhydrolase 2)
- EEF1A1 (eukaryotic translation elongation factor 1 alpha 1)
- PDE7B (phosphodiesterase 7B)
- PKM (pyruvate kinase M1/2)
- BMP10 (bone morphogenetic protein 10)
- ZNF608 (zinc finger protein 608)
- SEPTIN9 (septin 9)
- RFC3 (replication factor C subunit 3)
- EGFR (epidermal growth factor receptor)
- AGAP1 (ArfGAP with GTPase domain, ankyrin repeat and PH domain 1)
- FAF1 (Fas associated factor 1)
- ASPM (assembly factor for spindle microtubules)
- HNRNPA1 (heterogeneous nuclear ribonucleoprotein A1)
- ATAD2 (ATPase family AAA domain containing 2)
- CYB5B (cytochrome b5 type B)
- CENPF (centromere protein F)
- DIAPH3 (diaphanous related formin 3)
- TJP1 (tight junction protein 1)
- SPTBN1 (spectrin beta, non-erythrocytic 1)
- NCAPG2 (non-SMC condensin II complex subunit G2)
- ALDH1A2 (aldehyde dehydrogenase 1 family member A2)
- AHNAK (AHNAK nucleoprotein)
- PRELID2 (PRELI domain containing 2)
- RPL3 (ribosomal protein L3)
- NAB1 (NGFI-A binding protein 1)
- AEBP2 (AE binding protein 2)
- CEP112 (centrosomal protein 112)
- N4BP2L2 (NEDD4 binding protein 2 like 2)
- CUX1 (cut like homeobox 1)
- SMC4 (structural maintenance of chromosomes 4)
- ASPH (aspartate beta-hydroxylase)
- TACC2 (transforming acidic coiled-coil containing protein 2)
- LARGE1 (LARGE xylosyl- and glucuronyltransferase 1)
- CEP128 (centrosomal protein 128)
- MICAL2 (microtubule associated monooxygenase, calponin and LIM domain containing 2)
- ZEB1 (zinc finger E-box binding homeobox 1)
- CRPPA (CDP-L-ribitol pyrophosphorylase A)
- ZSWIM6 (zinc finger SWIM-type containing 6)
- NUSAP1 (nucleolar and spindle associated protein 1)
- RAD51B (RAD51 paralog B)
- PRKCE (protein kinase C epsilon)
- PBX3 (PBX homeobox 3)
- GLI2 (GLI family zinc finger 2)
- AHCYL2 (adenosylhomocysteinase like 2)
- EXOC4 (exocyst complex component 4)
- MYO9A (myosin IXA)
- WWOX (WW domain containing oxidoreductase)
- CDKAL1 (CDKAL1 threonylcarbamoyladenosine tRNA methylthiotransferase)
- SSBP2 (single stranded DNA binding protein 2)
- EIF4B (eukaryotic translation initiation factor 4B)
- TPX2 (TPX2 microtubule nucleation factor)
- YAP1 (Yes1 associated transcriptional regulator)
- POTEF (POTE ankyrin domain family member F)
- CENPP (centromere protein P)
- TTC28 (tetratricopeptide repeat domain 28)
- MMS22L (MMS22 like, DNA repair protein)
- HEG1 (heart development protein with EGF like domains 1)
- MLIP (muscular LMNA interacting protein)
- FMN1 (formin 1)
- NQO1 (NAD(P)H quinone dehydrogenase 1)
- PTPRG (protein tyrosine phosphatase receptor type G)
- INTS6 (integrator complex subunit 6)
- SPTAN1 (spectrin alpha, non-erythrocytic 1)
- PRG2 (proteoglycan 2, pro eosinophil major basic protein)
- DST (dystonin)
- SDK1 (sidekick cell adhesion molecule 1)
- TFDP1 (transcription factor Dp-1)
- SH3TC2 (SH3 domain and tetratricopeptide repeats 2)
- EPC2 (enhancer of polycomb 2)
- GALNT5 (polypeptide N-acetylgalactosaminyltransferase 5)
- ARHGAP25 (Rho GTPase activating protein 25)
- HELLS (helicase, lymphoid specific)
- EEF2 (eukaryotic translation elongation factor 2)
- SPRY2 (sprouty RTK signaling antagonist 2)
- PMEPA1 (prostate transmembrane protein, androgen induced 1)
- BRIP1 (BRCA1 interacting DNA helicase 1)
- ITGA6 (integrin subunit alpha 6)
- MYH9 (myosin heavy chain 9)
- RERE (arginine-glutamic acid dipeptide repeats)
- FER (FER tyrosine kinase)

Decreased expression (100):
GAPDH PTMA HSPA5 GOLGA4 SCD S100A6 ERO1A TPT1 RTN4 ACTG1 FLNB HSP90B1 RPS8 RPL35A GARS1 RPS6 PABPC1 ITGB1 PNISR RPL19 SERPINB1 RPS19 RPL12 RPL11 RPL26
TMSB4X TAF1D RPL34 RBM39 RPLP1 RPL36 RPL9 RPLP0 RPL37A LOC112694756 NAP1L1 RBPJ PPP2R2A TMEM41B PFN1 ANK2 RPL13A GNAS RPL32 HSPD1 TXNRD1 ZNF292 TTC3 SLC38A2 RPL5
B2M NAMPT MAP3K2 ZBTB20 KDM3A EIF1 SREBF2 RPS3 ROCK1 MON2 WSB1 MINDY2 PGK1 BRWD1 ENOX1 MYL12B TXNIP RBM25 SEC31A RPS13 KMT2E QKI RPLP2 VPS13A NF1
IARS1 ANKRD12 RPS24 RPL31 AKAP9 PTBP2 RRBP1 IBTK HSPA9 RPS12 ZMYM2 RPS21 NCOR1 PUM2 TMEM263 FTL CD55 ATP1B3 RPS25 RPS27A EVI5 GCNT1 ZCCHC7 RPL27A COG5
